Set: NG25_NCI-H2030
Species: Homo sapiens
Database: Harmonizome dataset Tahoe Therapeutics Tahoe 100M Perturbation Atlas
Description: NG25 perturbation in NCI-H2030 cell line (Tahoe Therapeutics)
Set type: drug perturbation
Association: gene-drug perturbation associations by differential expression of gene following drug perturbation
Measurement: gene expression by RNA-seq

Increased expression (100):
MT2A, PCBP2, ARIH1, GPRC5A, RPS4Y1, MCL1, UBASH3B, COPA, TPM3, APP, CRIM1, STC1, HNRNPC, FAM107B, RICTOR, SMOC1, EEF2, PUM1, MACF1, PPP3CA, CCNL1, CALR, ERBIN, FMNL2, MLLT10,
PPP1R15A, WAC, AKAP12, TBL1XR1, CNOT1, ANKRD11, RPL3, HIVEP2, BRD2, ZFAND3, FNDC3B, MKLN1, BIRC6, RBPJ, PDIA6, PTK2, SAMD4A, SMURF2, ZNF207, BHLHE40, TRIO, HLA-A, LDHA, ERRFI1, AKAP13,
YTHDC1, SLC2A3, ERO1A, ITCH, PLOD2, POTEF, LOC102724023, UGCG, ADM, DOCK4, KTN1, P4HB, RPS18, DSCAM, HDAC9, PARD3, SIK3, HSP90B1, RBM25, WIPF2, ABL2, MYH9, TBC1D8, APLP2, PUM2,
WDR43, HNRNPA1, SRP54, TPD52, INO80, RASAL2, FERMT2, JUN, CITED2, TRA2A, UBC, CTNNA1, ARHGAP26, FOCAD, ADAM17, UAP1, STAT3, MSN, PSME4, ACTN1, FOSB, BNIP3L, SCD, PPP6R3, TERF2IP

Decreased expression (100):
- HSP90AA1 (heat shock protein 90 alpha family class A member 1)
- GAPDH (glyceraldehyde-3-phosphate dehydrogenase)
- PDE4D (phosphodiesterase 4D)
- ROBO2 (roundabout guidance receptor 2)
- FTL (ferritin light chain)
- PM20D1 (peptidase M20 domain containing 1)
- TOP2A (DNA topoisomerase II alpha)
- CENPF (centromere protein F)
- GRAMD1B (GRAM domain containing 1B)
- TM4SF1 (transmembrane 4 L six family member 1)
- WWOX (WW domain containing oxidoreductase)
- RPLP1 (ribosomal protein lateral stalk subunit P1)
- RPL19 (ribosomal protein L19)
- RPL23 (ribosomal protein L23)
- ASPH (aspartate beta-hydroxylase)
- HSP90AB1 (heat shock protein 90 alpha family class B member 1)
- BICC1 (BicC family RNA binding protein 1)
- TPT1 (tumor protein, translationally-controlled 1)
- RPS21 (ribosomal protein S21)
- RPL35A (ribosomal protein L35a)
- MKI67 (marker of proliferation Ki-67)
- HSPD1 (heat shock protein family D (Hsp60) member 1)
- ATP1B3 (ATPase Na+/K+ transporting subunit beta 3)
- ARL6IP1 (ARL6 interacting reticulophagy regulator 1)
- RPL37A (ribosomal protein L37a)
- CALM2 (calmodulin 2)
- NQO1 (NAD(P)H quinone dehydrogenase 1)
- RPL26 (ribosomal protein L26)
- BASP1 (brain abundant membrane attached signal protein 1)
- RPS8 (ribosomal protein S8)
- FTH1 (ferritin heavy chain 1)
- TXNRD1 (thioredoxin reductase 1)
- RPS27A (ribosomal protein S27a)
- IMMP2L (inner mitochondrial membrane peptidase subunit 2)
- CXCL8 (C-X-C motif chemokine ligand 8)
- RPL11 (ribosomal protein L11)
- SEMA3A (semaphorin 3A)
- RPL9 (ribosomal protein L9)
- RPS29 (ribosomal protein S29)
- TMSB10 (thymosin beta 10)
- EFNA5 (ephrin A5)
- TFPI (tissue factor pathway inhibitor)
- RPS24 (ribosomal protein S24)
- RPS19 (ribosomal protein S19)
- FHIT (fragile histidine triad diadenosine triphosphatase)
- RPS3 (ribosomal protein S3)
- RPS12 (ribosomal protein S12)
- ADGRG6 (adhesion G protein-coupled receptor G6)
- TUBB (tubulin beta class I)
- NUCKS1 (nuclear casein kinase and cyclin dependent kinase substrate 1)
- SEMA3C (semaphorin 3C)
- TFPI2 (tissue factor pathway inhibitor 2)
- ACTG1 (actin gamma 1)
- RPL37 (ribosomal protein L37)
- OSMR (oncostatin M receptor)
- RPS23 (ribosomal protein S23)
- RPL4 (ribosomal protein L4)
- RPS6 (ribosomal protein S6)
- NNMT (nicotinamide N-methyltransferase)
- YWHAB (tyrosine 3-monooxygenase/tryptophan 5-monooxygenase activation protein beta)
- DLGAP5 (DLG associated protein 5)
- CAVIN1 (caveolae associated protein 1)
- MIS18BP1 (MIS18 binding protein 1)
- UQCRB (ubiquinol-cytochrome c reductase binding protein)
- RPL30 (ribosomal protein L30)
- NEGR1 (neuronal growth regulator 1)
- NCOA7 (nuclear receptor coactivator 7)
- HMGB1 (high mobility group box 1)
- RPL31 (ribosomal protein L31)
- RAD51B (RAD51 paralog B)
- RSPO3 (R-spondin 3)
- LDHB (lactate dehydrogenase B)
- HSPA8 (heat shock protein family A (Hsp70) member 8)
- ABCC2 (ATP binding cassette subfamily C member 2)
- GCNT2 (glucosaminyl (N-acetyl) transferase 2 (I blood group))
- DYNC1H1 (dynein cytoplasmic 1 heavy chain 1)
- RPL34 (ribosomal protein L34)
- RPL7 (ribosomal protein L7)
- ZNF292 (zinc finger protein 292)
- DST (dystonin)
- RPS25 (ribosomal protein S25)
- TTC28 (tetratricopeptide repeat domain 28)
- SGO2 (shugoshin 2)
- HNRNPA2B1 (heterogeneous nuclear ribonucleoprotein A2/B1)
- AURKA (aurora kinase A)
- RFWD3 (ring finger and WD repeat domain 3)
- SLC7A11 (solute carrier family 7 member 11)
- RPS5 (ribosomal protein S5)
- GCLC (glutamate-cysteine ligase catalytic subunit)
- ZMYND8 (zinc finger MYND-type containing 8)
- RACK1 (receptor for activated C kinase 1)
- RPLP0 (ribosomal protein lateral stalk subunit P0)
- GPC6 (glypican 6)
- MAP1B (microtubule associated protein 1B)
- HNRNPH1 (heterogeneous nuclear ribonucleoprotein H1)
- RPL38 (ribosomal protein L38)
- RPS20 (ribosomal protein S20)
- RPL13A (ribosomal protein L13a)
- CENPE (centromere protein E)
- DEK (DEK proto-oncogene)
